Organism: Homo sapiens
Source: Harmonizome dataset Tahoe Therapeutics Tahoe 100M Perturbation Atlas
Set type: drug perturbation
Association: gene-drug perturbation associations by differential expression of gene following drug perturbation
Measurement: gene expression by RNA-seq

Increased expression (100):
FN1, IGFBP3, NDRG1, VEGFA, CXCL8, EEF2, FNDC3B, PABPC1, MYH9, CADM1, HSP90B1, CD44, PLEC, STC1, COL6A3, P4HB, FTH1, HIVEP2, SPOCK1, SPARC, TRIO, BNIP3L, EXT1, CDH13, HSP90AB1,
KCNMA1, SOD2, COL6A1, ITGA2, JARID2, ARRDC3, PDE10A, PTK2, YWHAZ, FLNA, GOLGB1, NAV2, SERPINE1, P4HA1, GOLGA4, UBR5, DPYSL2, SMAD3, PPP1R15A, MYO10, SLC39A14, LOXL2, NR3C1, HIPK2, SHB,
HYOU1, RUNX1, ZSWIM6, ADAM17, TNIP1, ALCAM, NAMPT, SPAG9, CTNNA1, AKAP9, RABGEF1, EGFR, ANO6, ST3GAL1, CALR, STC2, WWTR1, COPA, CYB5R3, HDLBP, SPTBN1, NOTCH2, NPM1, MLF1, PGM3,
KDM2A, SUCO, UBA6, DSTN, RND3, FXR1, LOC112694756, TFG, LDHA, KMT2E, LIMS1, ZBTB38, SQSTM1, FOSB, EFNA5, CCNL1, TNFRSF10B, SEPTIN9, SRP54, ATP13A3, NFE2L1, CMIP, ARIH1, ELL2, MRPS6

Decreased expression (100):
- COL1A1 (collagen type I alpha 1 chain)
- TIMP3 (TIMP metallopeptidase inhibitor 3)
- TMSB10 (thymosin beta 10)
- VIM (vimentin)
- ADAMTS6 (ADAM metallopeptidase with thrombospondin type 1 motif 6)
- IFI6 (interferon alpha inducible protein 6)
- DPYD (dihydropyrimidine dehydrogenase)
- HLA-B (major histocompatibility complex, class I, B)
- CALD1 (caldesmon 1)
- PSD3 (pleckstrin and Sec7 domain containing 3)
- CAVIN1 (caveolae associated protein 1)
- HSPA5 (heat shock protein family A (Hsp70) member 5)
- COL1A2 (collagen type I alpha 2 chain)
- RPL37A (ribosomal protein L37a)
- TFPI (tissue factor pathway inhibitor)
- PTMA (prothymosin alpha)
- TPT1 (tumor protein, translationally-controlled 1)
- TRPS1 (transcriptional repressor GATA binding 1)
- ACTG1 (actin gamma 1)
- RPLP2 (ribosomal protein lateral stalk subunit P2)
- RBMS3 (RNA binding motif single stranded interacting protein 3)
- IER3 (immediate early response 3)
- SULF1 (sulfatase 1)
- PRELID2 (PRELI domain containing 2)
- MT2A (metallothionein 2A)
- HMGA2 (high mobility group AT-hook 2)
- RPL35A (ribosomal protein L35a)
- ZFPM2 (zinc finger protein, FOG family member 2)
- EGR1 (early growth response 1)
- GBE1 (1,4-alpha-glucan branching enzyme 1)
- VCL (vinculin)
- CNTN5 (contactin 5)
- PRSS23 (serine protease 23)
- RPS12 (ribosomal protein S12)
- NREP (neuronal regeneration related protein)
- VCAN (versican)
- S100A9 (S100 calcium binding protein A9)
- UQCRB (ubiquinol-cytochrome c reductase binding protein)
- PDE3A (phosphodiesterase 3A)
- IFITM3 (interferon induced transmembrane protein 3)
- MYL12A (myosin light chain 12A)
- SCD (stearoyl-CoA desaturase)
- RPS27A (ribosomal protein S27a)
- SLC38A2 (solute carrier family 38 member 2)
- RPL23 (ribosomal protein L23)
- RPS29 (ribosomal protein S29)
- PAPPA (pappalysin 1)
- EBF1 (EBF transcription factor 1)
- FRMD4A (FERM domain containing 4A)
- FOXP1 (forkhead box P1)
- PALLD (palladin, cytoskeletal associated protein)
- DCBLD2 (discoidin, CUB and LCCL domain containing 2)
- RPL31 (ribosomal protein L31)
- FTL (ferritin light chain)
- TPM1 (tropomyosin 1)
- PIEZO2 (piezo type mechanosensitive ion channel component 2)
- TPM4 (tropomyosin 4)
- HSPA1A (heat shock protein family A (Hsp70) member 1A)
- PDE4D (phosphodiesterase 4D)
- TGFBI (transforming growth factor beta induced)
- RPL28 (ribosomal protein L28)
- RPL38 (ribosomal protein L38)
- LIMA1 (LIM domain and actin binding 1)
- ISG15 (ISG15 ubiquitin like modifier)
- S100A10 (S100 calcium binding protein A10)
- RPS10 (ribosomal protein S10)
- RPS8 (ribosomal protein S8)
- RPS3 (ribosomal protein S3)
- HNRNPH1 (heterogeneous nuclear ribonucleoprotein H1)
- RPS19 (ribosomal protein S19)
- RASAL2 (RAS protein activator like 2)
- PGK1 (phosphoglycerate kinase 1)
- RPL9 (ribosomal protein L9)
- CALM2 (calmodulin 2)
- CSGALNACT1 (chondroitin sulfate N-acetylgalactosaminyltransferase 1)
- KLF7 (KLF transcription factor 7)
- RPL36 (ribosomal protein L36)
- TRIM56 (tripartite motif containing 56)
- ANTXR2 (ANTXR cell adhesion molecule 2)
- RPS25 (ribosomal protein S25)
- LAMB3 (laminin subunit beta 3)
- SEMA5A (semaphorin 5A)
- FRMD5 (FERM domain containing 5)
- HMCN1 (hemicentin 1)
- ZNF804A (zinc finger protein 804A)
- RPL26 (ribosomal protein L26)
- ZBTB20 (zinc finger and BTB domain containing 20)
- RBMS1 (RNA binding motif single stranded interacting protein 1)
- ENO2 (enolase 2)
- PDLIM5 (PDZ and LIM domain 5)
- PRR16 (proline rich 16)
- WSB1 (WD repeat and SOCS box containing 1)
- RPS23 (ribosomal protein S23)
- LGALS1 (galectin 1)
- ITGA5 (integrin subunit alpha 5)
- RPS17 (ribosomal protein S17)
- RFX8 (regulatory factor X8)
- CHD9 (chromodomain helicase DNA binding protein 9)
- PRMT2 (protein arginine methyltransferase 2)
- ABI3BP (ABI family member 3 binding protein)

Set: Oleic acid_HS-578T
Oleic acid perturbation in HS-578T cell line (Tahoe Therapeutics)
